# BRD-A79097167

Organism: Homo sapiens
Source: Harmonizome dataset LINCS L1000 CMAP Chemical Perturbation Consensus Signatures
Set type: small molecule perturbation
Association: gene-small molecule associations by differential expression of gene following small molecule perturbation
Measurement: gene expression by L1000 assay

Increased expression (249):
MST1R IL17RC GALR3 H1-0 MCAT FGF22 LCT CHKB SH3GLB2 SMYD5 COL4A2 CDC42EP1 DPM2 MTG1 HTR1A KCTD15 DRG2 PAX6 FST MAP3K10 RXFP3 SULT1E1 TRABD VAV2 POLR2J2
DDX31 TOM1L2 HP1BP3 KREMEN2 GGCX R3HDM4 WNT10B CALML5 PPCDC FPGS HYI TNFRSF12A KRT37 MBD3 GJB4 CACNA1F PCGF1 IFNGR2 GRWD1 TRIM46 MTMR12 KPTN TAGLN2 TXN2 NECAB2
PTPA FLNB HTR1D GNB2 ACP6 AGPAT3 PDE11A TAS2R7 ART4 HGH1 SPHK1 RRP7A ANTKMT CHPF ANGPT4 SPPL2B ARHGEF16 ENSA TRPM6 CASZ1 GREB1L METTL16 BPY2 COQ4 ADAMTS13
NPDC1 NAA80 WNT1 ENTR1 ATF4 HIVEP3 ADAM11 SZRD1 GJB3 GNMT PDLIM7 BSG KRT33A GRK2 NEUROD6 GNRH2 CC2D2B CYP27A1 CA5BP1 LMF2 SLC25A6 FOXN1 P2RX2 EXOSC5 PCIF1
NPAP1 BMP8A PCDH8 KLHL4 HIRIP3 ZMAT4 RAB11FIP3 BTBD2 TRMT61A GKN1 KRT76 PLEKHJ1 MCPH1 SH3TC1 PKMYT1 NEUROG1 NCAPH2 TAF6 FABP7 C6orf15 UBE2G2 SARDH MRPS11 TNFAIP2 NOL6
ART3 PLVAP ACOX2 POLR2D HOXA7 CHRM3 MPDU1 CLDN18 SLC13A2 CNTLN SRRD NHLH1 RHOD MELTF KLHDC3 RAB30 CIAO3 GNG4 PSORS1C2 TYMP COPE FANCL GPR52 LRIT1 ALDH1B1
SDF4 PLA2G6 PPP3R1 ATF7 C2orf72 ST6GALNAC4 MCHR1 SLC14A2 MRPL46 NOL12 PTMS GPLD1 OSBP2 ALOX12B TACR2 APOC1 LINC01260 RAD51B TRMT2A DDX51 NEUROD2 PGM5 XRCC4 QTRT1 PDGFA
GPR32 SGSM3 IFRD2 TMEM259 TGFB1 MUTYH ARVCF EIF2S3 PES1 RPAIN ZNF343 FOXL1 PPIB HS6ST1 RNH1 FKBP8 CCR3 ANKRD28 TGFB1I1 SLC8B1 ARSA ZNF219 PAM16 ABHD17A SCAMP4
DKK1 ARFRP1 AZGP1P1 SAMD4B SYDE1 GNL3 SIGLEC5 SLC30A3 DDA1 GMPPA ADAM15 EIF5A CYP20A1 PRLR RAB40C UGGT2 SLC22A4 TEF TTLL12 UNC5B PMM2 GDF2 MLST8 MDM4 MICALL1
TPRA1 ZBTB7B ALG12 WNT8B COA7 SDAD1 PPDPF HOXA3 FNTB SIPA1L3 EWSR1 FBXL8 MARK2 MLN PRKAR1B OGFR BCKDK GLRA1 SLC29A1 ADM2 SMPD2 FANCC NREP PFKL

Decreased expression (189):
APPBP2, MAPK9, MPZL1, SOX17, NSF, JUN, ANKS1A, MYCBP2, PIK3R4, RAP1GAP, GNB5, KIF2A, SCNN1A, DEFB1, STK17A, ICMT, FNBP4, FGF9, GGNBP2, SLFN12, SYNRG, NCOA3, SHANK2, CDK13, NCOA6,
RNF4, OSBPL11, F13A1, AIFM1, EGFL6, STX18, AVL9, SELENOP, DPF2, YES1, GPR171, CCL21, KAT6A, HTATSF1, AHCYL1, HLA-DOB, CTR9, CFI, SCGB2A1, MFN1, LAPTM4B, SVEP1, RAI2, MED1, SMARCA4,
GALNT11, CYTIP, RCOR1, SYT13, UXT, CPNE3, TRAPPC6A, PTPN22, OSBP, COPB1, RBM15, GIMAP4, ACSL5, BNIP3, DUSP14, EZH2, CD46, EIF4A2, CMTM6, RRAGC, WIPF2, UFL1, PGR, FOXO4, IDO1,
CD226, MAN2B2, CH25H, AP1G1, CCL13, RAB22A, BAMBI, PCCA, SETD1B, SLC7A8, ESYT1, SPATA2, API5, PGRMC1, CCR2, PTGER4, PDGFRA, PITRM1, RNF114, GNAL, BTN2A1, ZNF217, CSNK2A2, CCL8, KHDC4,
GPR17, HSPB8, ACAP2, RESF1, PLAGL2, DNAJC13, GABARAPL1, PSMD2, CCL19, ZDHHC11, UVRAG, ACOX1, CSN1S1, STX3, EHD3, YTHDF2, LY75, ERCC5, ANXA7, TRIM26, ARL4D, PLEKHB2, CLEC10A, ZCCHC24, LPGAT1,
MRAP, RPS19, TFF3, CCNA1, FRMD4B, KMT5B, LSAMP, AQP1, MAP9, TMEM41B, DGLUCY, ASRGL1, DDHD2, LAMP2, ATP5IF1, RGL1, BRD7, GNL2, PGM1, GCA, BTN3A1, MED23, SACM1L, GPR183, NFAT5,
CP, TMED5, DYRK2, CPT1A, RBPJ, ITM2A, LIMA1, HS3ST1, ATP6V1B1, CXCL13, RPS6KA5, PCYOX1L, FN3KRP, MEOX1, ARL6IP5, COL14A1, SYT11, FOSB, SEMA5A, LGR5, WT1, DPT, NT5E, ASCL1, MCCC1,
HOOK1, ATP6V0E1, SCGB1D2, TFCP2, ATP1B1, MAGED1, CHERP, PSMD11, PHKB, HLTF, NFS1, CSN2, DDX43, CD38
